# Dihydroartemisinin_NCI-H23

Organism: Homo sapiens
Source: Harmonizome dataset Tahoe Therapeutics Tahoe 100M Perturbation Atlas
Set type: drug perturbation
Association: gene-drug perturbation associations by differential expression of gene following drug perturbation
Measurement: gene expression by RNA-seq

Dihydroartemisinin perturbation in NCI-H23 cell line (Tahoe Therapeutics)

Increased expression (100):
- TXNRD1 (thioredoxin reductase 1)
- KPNA4 (karyopherin subunit alpha 4)
- TRIO (trio Rho guanine nucleotide exchange factor)
- GRAMD1B (GRAM domain containing 1B)
- TFPI2 (tissue factor pathway inhibitor 2)
- RTN4 (reticulon 4)
- MARCHF4 (membrane associated ring-CH-type finger 4)
- SMURF2 (SMAD specific E3 ubiquitin protein ligase 2)
- XPO1 (exportin 1)
- RUSC2 (RUN and SH3 domain containing 2)
- KDM2A (lysine demethylase 2A)
- SRGAP1 (SLIT-ROBO Rho GTPase activating protein 1)
- MSN (moesin)
- NCAPD2 (non-SMC condensin I complex subunit D2)
- ANKRD36 (ankyrin repeat domain 36)
- RPL3 (ribosomal protein L3)
- KLF7 (KLF transcription factor 7)
- PTPN12 (protein tyrosine phosphatase non-receptor type 12)
- GATAD2B (GATA zinc finger domain containing 2B)
- IGF2BP3 (insulin like growth factor 2 mRNA binding protein 3)
- PABPC1 (poly(A) binding protein cytoplasmic 1)
- ACTN1 (actinin alpha 1)
- SMCHD1 (structural maintenance of chromosomes flexible hinge domain containing 1)
- MMP12 (matrix metallopeptidase 12)
- PPP3CA (protein phosphatase 3 catalytic subunit alpha)
- NFE2L2 (NFE2 like bZIP transcription factor 2)
- PLEC (plectin)
- ADAM17 (ADAM metallopeptidase domain 17)
- PHLDA1 (pleckstrin homology like domain family A member 1)
- PHIP (PHIP subunit of CUL4-Ring ligase complex)
- CMSS1 (cms1 ribosomal small subunit homolog)
- EXOC6B (exocyst complex component 6B)
- MYH9 (myosin heavy chain 9)
- SMAD3 (SMAD family member 3)
- CRIM1 (cysteine rich transmembrane BMP regulator 1)
- RRM2 (ribonucleotide reductase regulatory subunit M2)
- STAT1 (signal transducer and activator of transcription 1)
- MED13L (mediator complex subunit 13L)
- ANKRD36C (ankyrin repeat domain 36C)
- JMJD1C (jumonji domain containing 1C)
- AKT3 (AKT serine/threonine kinase 3)
- ACTR2 (actin related protein 2)
- RASAL2 (RAS protein activator like 2)
- YES1 (YES proto-oncogene 1, Src family tyrosine kinase)
- LUC7L2 (LUC7 like 2, pre-mRNA splicing factor)
- MAP3K14 (mitogen-activated protein kinase kinase kinase 14)
- EPN2 (epsin 2)
- ZFAND3 (zinc finger AN1-type containing 3)
- PLCB4 (phospholipase C beta 4)
- CAPZA1 (capping actin protein of muscle Z-line subunit alpha 1)
- SFPQ (splicing factor proline and glutamine rich)
- PPP2R5E (protein phosphatase 2 regulatory subunit B'epsilon)
- CTTNBP2NL (CTTNBP2 N-terminal like)
- PCLO (piccolo presynaptic cytomatrix protein)
- EXOC4 (exocyst complex component 4)
- DOCK3 (dedicator of cytokinesis 3)
- PTK2 (protein tyrosine kinase 2)
- CENPF (centromere protein F)
- IPO7 (importin 7)
- ETS1 (ETS proto-oncogene 1, transcription factor)
- IGF2BP1 (insulin like growth factor 2 mRNA binding protein 1)
- MKI67 (marker of proliferation Ki-67)
- NUP153 (nucleoporin 153)
- BICD1 (BICD cargo adaptor 1)
- MNAT1 (MNAT1 component of CDK activating kinase)
- GPHN (gephyrin)
- KCNQ5 (potassium voltage-gated channel subfamily Q member 5)
- PRIM2 (DNA primase subunit 2)
- SIPA1L1 (signal induced proliferation associated 1 like 1)
- PALS2 (protein associated with LIN7 2, MAGUK p55 family member)
- PRKDC (protein kinase, DNA-activated, catalytic subunit)
- SNX9 (sorting nexin 9)
- SRPK2 (SRSF protein kinase 2)
- FAF1 (Fas associated factor 1)
- ZBTB20 (zinc finger and BTB domain containing 20)
- IQGAP3 (IQ motif containing GTPase activating protein 3)
- DIAPH1 (diaphanous related formin 1)
- MYL12B (myosin light chain 12B)
- XRCC5 (X-ray repair cross complementing 5)
- NCOR2 (nuclear receptor corepressor 2)
- ERRFI1 (ERBB receptor feedback inhibitor 1)
- RAI1 (retinoic acid induced 1)
- AFF4 (ALF transcription elongation factor 4)
- MYPN (myopalladin)
- CARMIL1 (capping protein regulator and myosin 1 linker 1)
- MELK (maternal embryonic leucine zipper kinase)
- DGKD (diacylglycerol kinase delta)
- RFX7 (regulatory factor X7)
- MAP4 (microtubule associated protein 4)
- ROCK2 (Rho associated coiled-coil containing protein kinase 2)
- PALM2AKAP2 (PALM2 and AKAP2 fusion)
- NOTCH2 (notch receptor 2)
- ARID2 (AT-rich interaction domain 2)
- NCKAP1 (NCK associated protein 1)
- PALS1 (protein associated with LIN7 1, MAGUK p55 family member)
- ATXN2 (ataxin 2)
- NFAT5 (nuclear factor of activated T cells 5)
- ARID1A (AT-rich interaction domain 1A)
- ASAP2 (ArfGAP with SH3 domain, ankyrin repeat and PH domain 2)
- TMEM41B (transmembrane protein 41B)

Decreased expression (100):
GAPDH, HSPA5, HSP90B1, AKAP12, ITPR2, TMSB10, PTMA, CANX, PDE4D, RPS8, CALR, AFF3, HSP90AA1, AEBP2, PITPNC1, ERO1A, SCD, RYR3, PDE10A, RPL23, RPL37A, ZCCHC7, SHANK2, RPLP1, RPL37,
TANC2, TPT1, RPS21, EGR1, PRELID2, HMGA2, RPS12, FMNL2, TPI1, TRA2A, RPS3, PDIA4, PRH1, INTS6, RPS27, NACA, GNAS, RPL12, RPL35A, RPS19, RPL26, VCL, HLA-B, YBX3, RPL13A,
CAMTA1, MTHFD1L, RPL19, RPL8, KRT18, RPL36, RPL38, P4HB, TAS2R14, PDIA3, YBX1, FNDC3B, RPS4X, MCTP1, RPL35, TPM2, EIF4A1, EIF1, RACK1, DNAJA1, THSD4, NEK10, PDLIM5, RBM39, RPL11,
RPS29, FTL, MDGA2, WNT2B, RPL31, RPS27A, HNRNPA2B1, NUFIP2, ACTG1, RAB7A, MORF4L2, CSGALNACT1, RAB1A, NCOA7, NAP1L1, CACNA2D1, LRRC23, WWOX, VIM, SF3B2, PFN1, RERE, KCNMA1, EEF1G, ITSN1
